Valsartan-1000 mg/kg in Corn Oil-Rat-Heart-3d
Rattus norvegicus, Enrichr library DrugMatrix

Set type: genes differentially expressed in rat or human cells and tissues after a compound
Resource: https://ntp.niehs.nih.gov/drugmatrix/

Up-regulated or higher (302):
Abcb6, Abi3bp, Abra, Acad8, Acadm, Acox1, Acta2, Adam15, Adamts1, Adgre5, Adra1b, Afg3l2, Akr1a1, Akt2, Alas1, Aldh3a2, Ankmy2, Ankrd10, Ankrd9, Anxa1, Anxa2, Aoc3, Ap2m1, Apoe, Arl15,
Armcx3, Asb8, Atf3, Atg16l1, Atp1b1, Atp5f1d, Atp6v1c1, Baz1b, Bckdhb, Bhlhe41, Bri3, Bsg, Btbd1, Btg2, C10h17orf58, C13h1orf115, Ca3, Casq2, Cav1, Cavin2, Cavin3, Ccdc47, Ccl6, Cd63, Cd74,
Cdv3l1, Cert1, Cidea, Cisd1, Clic2, Cln6, Cmbl, Coa5, Cog2, Col4a1, Col6a3, Coq10a, Coq7, Cox14, Cox7a2l, Cpt1a, Cpt2, Ctbp1, Ctdsp1, Ctla2a, Ctnnal1, Ctsf, Dab2ip, Ddx27, Decr1,
Degs1, Dennd5a, Depp1, Dgat2, Dhrs7c, Dlc1, Dnpep, Dpp7, Dsp, Egln1, Ehd2, Eif4g2, Eif5, Eif5b-ps1, Emc10, Enc1, Enpep, Fam111a, Fam76a, Fblim1, Fbxw11, Fcna, Fgf9, Fhl2, Fkbp1a,
Flna, Fos, Fundc1, Gask1b, Gda, Gja1, Gnb1, Golga4, Gpc1, Grpel1, Gsta2, Gstp1, Gypc, Hadh, Hadhb, Herpud1, Hfe, Higd2a, Hipk1, Hmgn1, Hp1bp3, Hprt1, Hrc, Hspa8, Hspb8,
Htra1, Htra3, Idh3g, Iftap, Igfbp5, Igfbp6, Immt, Itm2c, Ivd, Jade1, Jam2, Jun, Junb, Jup, Kat2b, Katnb1, Kcnk3, Kdelr1, Kgd4, Pnp, Lamp1, Lamtor1, Lamtor2, Ldhal1, Lgals3bp,
Lias, Lmcd1, LOC100125365, Lrp1, Maf1, Map3k12, Marchf6, Mcrip2, Mgat4b, Mllt6, Mmrn2, Mrfap1, Mrpl16, Mrps9, Msrb1, Mtarc2, Myadm, Mybpc3, Ndufa10l1, Ndufa5, Ndufv2, Nedd4, Nfib, Cbfb, Nnt,
Npm1, Nr1d2, Nrbp2, Numa1, Obscn, Osgep, Pcsk6, Pdk1, Pdk4, Pdlim3, Pdp1, Penk, Per1, Phldb1, Plcg1, Plekha1, Plpp7, Plxnb1, Pmp22, Pnpla2, Pnrc2, Postn, Ppp1ca, Ppp1cc, Ppp2cb,
Ppp3r1, Prcc, Prdx1, Prr14, Psma4, Psmb3, Psmb7, Psmd11, Psmd4, Ptgfrn, Ptgr2, Ptp4a3, Pttg1ip, Puf60, Rarres2, Rbm22, Rbpms, Resf1, Retsat, Rmi1, Rnasek, Rpl12, Rps11, Rps19, Rps6,
Rrad, Rraga, RT1-Da, Rtl8a, Samm50, Sccpdh, Scn7a, Scp2, Sdhb, Selenop, Serbp1, Serping1, Sertad1, Sf3b2, Shmt2, Sirt5, Slc35f5, Slc6a8, Slpi, Sltm, Smpd1, Smtn, Sncg, Snx33, Spry1,
Srp68, Srsf11, Srsf5, Stat2, Tagln2, Tbc1d2b, Tcea3, Tfam, Tgfb3, Tigar, Tjp1, Tle5, Tmco6, Tmem14c, Tmem212, Tmem223, Tmem256, Tmem38a, Tmem50a, Tmem65, Tmem82, Tnni3, Tnni3k, Tns1, Tob2,
Tprg1l, Trim63, Trim72, Trir, Ttc1, Ttn, Tuba1b, Tubb4b, Txnip, Ube2b, Ubqln1, Ubr5, Usp2, Usp5, Vim, Vps25, Vps29, Wbp2, Wdr11, Wdr18, Wipf3, Xirp1, Ypel3, Ythdf1, Zeb1,
Zfp36l2, Zfp418

Down-regulated or lower (298):
Actn2, Mmp14, Myl3, G0s2, Cldnd1, Cox8b, Uqcrc2, Mrpl53, Esd, Hmga2, Fam120a, Atp5mc3, Rpsa, Ldb3, Anxa5, Luc7l2, Bmal1, Micos10, Pnpt1, Adora3, Hspb7, Pln, Pacc1, Sparc, Lsm5,
Pccb, Atp5pb, Pgk1, Tspan3, Msl2, Txlnb, Bckdk, Sert1, Eci3, Tmem11, Cdc42, Tmed2, Mrps35, Rpl6, Tmem147, Rab21, Tmcc2, Klhl7, Ldha, Stau2, Mrps18a, Mgat3, Hdip1, Mfge8, Ndufb7,
Ccn2, Sorbs1, Acta1, Rras2, Ndufb11, Hspb3, Tcf4, Vmp1, Rpl29, Fermt2, Lrrc4b, Rps10, Cpd, Alas2, Tacr1, Rpl23, Tmod1, Etfb, Tpd52l1, Hspa5, Rbis, Pts, Plec, Hectd1, Msl3,
Ndufaf8, Chpt1, Kiaa1191, Napa, Bola3, Memo1, Apoo, Rpl32, Retreg1, Araf, Dstn, Cdc42ep3, Gabarap, RGD1565157, Timm10, Atp5mf, Dhrs11, Ddx6, Adamtsl4, Rnase4, Cycs, Sdhd, Wdr13, Cpt1b, LOC690109,
Mlip, Mrpl4, Hmgb1, Dusp3, Tpt1, Atp5mc2, Ndufs2, Arl6ip5, Atp5f1c, Echs1, Suclg1, Ppp1r3c, Psma2, Galnt2, Itgb1, Lamb1, Hhatl, Lage3, Park7, Rreb1, Secisbp2l, Pabir1, Ckm, Rps17, Prkar1a,
Kank1, Sparcl1, Wsb2, Dync1i2, Vdac2, Thap3, Hspe1, Chordc1, Fabp4, Mrps30, Ywhae, Psenen, Mgp, Dph3, Sh3bgr, Mylk3, Krcc1, Nudt3, Mrps28, Rbbp7, Oxa1l, Rbm18, Hrg, Arid2, Cops2,
Actr10, Rps8, Ldhb, Mpc1, Acot13, Klhl41, Tpm1, Fam162a, Aldh6a1, Pklr, Ptpa, Cox5a, Rnaset2, Lgals1, Nme2, Bach1, Cr1l, Fhl1, Ehd4, Idh3a, Tcp11l2, Mpp1, Atp5po, Arf4, Optn,
Pitrm1, Bag3, Hopx, Trak2, Tsen15, Glod5, Sypl1, Ndufb5, Gfm1, Tceal9, Btf3, Rpl10, Ackr3, Ugp2, Pxmp2, Chst10, Brk1, Mtus1, Amfr, Eef1b2, Dyrk2, Mag, Ltap1, Dapk1, Popdc2,
Slc38a2, Prph, Sec24b, Pcca, Ddit4l, Kcnt1, Ehd1, Spink8, Adsl, Ndufb8, Ndufs6, Atp5f1a, Sptbn1, Ndufs7, Cox6a2, Ywhah, Acadl, Csde1, Uqcrh, Mrpl45, Trappc13, Mtmr2, Cryab, Snrnp27, Tgoln2,
Tomm20, Eln, Ibsp, Aqp7, Plpp3, Clta, Qki, Rtn4, Zc3h15-ps3, Cd36, Inpp5a, Hspb6, Zfp638, Klf4, Pacsin3, Palm2akap2, Fyttd1, Psma6, Atp5mc1, Nptxr, Cox7b, Cul3, Sdcbp, Clu, Ndufa3,
Vdac3, Nlgn2, Cct2, Iqsec2, Mrpl27, Pxdn, Bag1, Gbe1, C1qbp, Rps3a, Smad5, Chchd3, Sod1, Snw1, Pgam1, Eif4e, Dusp7, Lyrm1, Ube2j2, Sorbs2, Cavin1, Ywhag, Son, Hsd17b10, Hsbp1,
Clpx, Acads, Dcun1d5, Nexn, Ybx1, Irf2bpl, Faap24, Sub1, Emc2, Uba3, Eef1g, Ciapin1, Mrpl41, Ccdc43, Acadvl, Tsc22d4, Baat, Tgm2, Mdh2, Ran, Churc1, Hibadh, Inhbe
